# NEURL1B

Organism: Homo sapiens
Source: Harmonizome dataset LINCS L1000 CMAP CRISPR Knockout Consensus Signatures
Set type: gene perturbation
Association: gene-gene associations by differential expression of gene A following perturbation of gene B
Measurement: gene expression by L1000 assay

neuralized E3 ubiquitin protein ligase 1B (NCBI Entrez Gene Database, 54492)

Increased expression (248):
MAP7, RRAGA, SERPINE2, TMEM158, TPSAB1, PTK2B, CLGN, TARP, CHI3L1, AZGP1, EFNB2, MICAL2, MAP3K5, BASP1, CTSD, PLK2, SLC7A5, ENC1, IL7R, APMAP, EREG, KRAS, USP7, AUTS2, CST7,
LGR5, CD9, NPY, SLC38A1, STK26, EFHD2, FIS1, IPO13, HTRA1, DGKZ, RAP2A, KIF5B, CXCL9, EML3, SH3BGRL, SLCO1B3, ARHGAP22, SYNE1, CTBP2, CDC42EP3, HLA-DQA1, QPCT, TSPYL5, AMIGO2, ALDH8A1,
MYB, MBL2, HP, IDO1, NAV2, HMGCS2, IRS2, MFHAS1, SMURF2, ACSM3, NAA15, TRIB2, CD81, KANK1, TRIM37, HBD, DSE, GCLC, SMAD7, GRIA2, NOTCH2, CXCL11, NKX3-1, DDAH1, MMP9,
NOTCH1, GNA11, PRG2, DEGS1, KAZN, AKR1B1, SMG7, IKZF1, CHD8, ARID1A, COL9A2, MLPH, SLC37A4, SMARCA4, LTF, TSPAN5, TFAM, PRKCZ, KLK2, CCDC47, MYBL1, DNAJB14, H2BC5, ZBTB38, CXCL10,
RNF115, MAPKBP1, WT1, PHLDA2, ABCC4, PON3, ZNF274, CYP2C8, PRTN3, SIRT3, MMP7, WASL, CD38, ITGA8, KLRK1, ARG1, PRKAR1A, NKG7, EPHA4, GATAD2A, NBPF10, CTNND1, GALNT14, CDK13, TPD52L1,
SPAG1, PNPLA6, H2BC12, KDM5A, PLCB3, CD8A, SRD5A1, MED13, FTH1, GALNT1, DPYSL2, USP47, ABCA2, SQSTM1, GADD45A, DNM1, SIK1, KLK3, HGS, PLA2G7, CUX2, SLC25A14, GPI, PIP5K1C, H1-0,
NUMA1, YTHDF1, SLC22A3, ZNF12, CPB1, MAZ, CCDC85B, VARS1, MYL1, ARL4C, LDOC1, IFNAR1, CEP350, PXDC1, HERC2, JCHAIN, AHSP, TLK2, TPD52, HPN, VEGFA, HGD, CTSK, EXT1, CPA3,
RRN3, GRWD1, PYGB, NEAT1, NNMT, COPS7A, CHST1, MED13L, HGSNAT, EMP3, LMNA, SLC39A8, TIMP1, STK38, FEM1B, NPTN, CRYM, UBE2M, LRFN4, GPR88, SHB, SFTPD, AKAP8L, VAV3, TOPORS,
ZBTB18, CYP39A1, ALCAM, RAPSN, MLLT3, H2BC21, CHAC1, MSMB, SPEN, HAVCR1, SMARCA2, KCNMA1, ESR1, PILRB, WIPI2, TIPRL, SOCS2, MPRIP, DACH1, BRD2, LCK, SMURF1, SLC7A8, PLD3, EIF3B,
RRS1, TENT5C, CELSR1, ALOX15B, SUCO, DVL1, KEAP1, MET, MAGED1, NCDN, CD79A, LEF1, TRAPPC6A, TSPYL1, NXF3, ZMYM2, PAK1, PRRC2A, SKIC2, BCL2L1, ZNF22, KMT5B, CNGB1

Decreased expression (250):
FABP4, MAL, MAB21L2, CXCL14, ACTA2, LCP1, CAMK2N1, POSTN, OLFML3, FHL1, COL15A1, MTUS1, MGP, MX2, JPT1, TFPI, MT1F, MXRA5, CHRDL1, GSTM3, CXCL12, EFEMP1, SELENOP, LGALS13, UBE2E3,
MT2A, CD93, MT1H, ITIH5, PLA2G2A, S100A7, IFI27, IFIT1, LAMA2, AKR1B10, CXADR, COLEC12, MEN1, CFD, AKAP8, COL5A2, SH3GLB1, LYZ, MATN2, ATF3, MT1HL1, SPINK1, ADAMTS5, LMO2, FABP5,
DMD, DEFB1, GPC3, MT1X, CXCL8, BTG3, RUVBL1, ASS1, PCSK5, TXN, PTGER3, LAMA4, SRPX, ME2, ANXA2P2, OLFM1, KLF6, JAM2, COL3A1, ARID4A, MT1G, BST2, NDN, FCGBP, ADH1B,
DCN, ASPN, MYBPC1, LYVE1, TGFB3, MFAP5, TFRC, SSPN, RELN, PCOLCE, IGF1, COMMD10, MT1E, PLCB1, COQ8A, SSBP2, EIF2S3, GOLM1, PEG3, PLSCR4, MX1, MAGEA3, THBS4, RGS5, GLT8D2,
PSMD10, PIGP, LY6D, ACKR3, DAXX, SLN, MECOM, SERPINB1, IL1R2, COL14A1, CLTB, IGFBP5, RARRES2, DHRS9, IL1R1, ADIRF, RBBP4, SPRR3, CTSC, ABCA8, LRRN3, YIPF5, ITSN1, SEMA3G, IFIT3,
PXMP2, ATP1A2, IFT52, ASAP1, TMT1A, PLLP, ATP5MC3, ETFB, CLCA4, CHRNA3, PDE1A, F2RL1, ISG15, PPARG, NQO2, ITM2A, AK4, GMDS, CH25H, NHS, MSX1, ADIPOQ, EDN3, SPARC, EGR2,
PALMD, MDFIC, IFI44, EIF4EBP1, CDKN2C, TSPAN3, AKAP12, CFH, ANK2, HSPD1, VAMP5, RIOX2, SCNN1A, ID3, SPINK5, F13A1, SRPX2, ACTG2, DMAC2L, CRYZ, SP110, LUM, MYBL2, CNTN1, SOBP,
ATP5F1C, PSAT1, BAMBI, BEX1, THBS2, CIAO2B, UBE2A, CPE, PLN, TMED10, TNNC1, GEMIN2, MFAP4, ASPH, PITX1, PRPH, CRK, KRT19, A2M, CHEK2, OAS1, SLC25A5, NQO1, CARHSP1, MUC5AC,
AKR1C3, IL17RB, CHMP2B, TFDP1, TM4SF1, SORBS1, MXI1, CLIC5, ICAM3, FZD6, KRT13, CEACAM5, PLS3, MED6, SVEP1, SELENOT, RBMS1, FDX1, HIGD1A, STATH, PEX2, SKIC8, CREM, EGR3, TSPAN8,
ANO10, ZNF706, CASP7, SSR3, PLIN1, G0S2, CD36, CD99, LASP1, FBLN1, EEF1A2, ALDH1A3, DOK5, C1S, SERPINB9, DUSP22, DKK1, EMP1, GBP2, CFI, DYNLT1, PCLAF, OGN, HS2ST1, UQCRC2

Link: https://ncbi.nlm.nih.gov/gene/54492
